# Down-regulated Genes In The Heart Of Dox Treated FRDAkd Mice At 20 Wk GSE98790

Organism: Mus musculus
Source: Enrichr library HDSigDB Mouse 2021
Set type: gene signatures collected for Huntington's disease research
Resource: https://www.hdinhd.org/

Genes (167):
Rmnd1, Mkks, Ctnnal1, Dcakd, Klhl24, Mff, Dele1, Snx4, Selenbp1, Rarb, Pgm5, Rtn2, Anapc16, Rab5a, Pkig, Dpy30, Eif4a2, Mcf2l, Art5, Kcnv2, Psme1, Rab11fip3, Tef, Eef1akmt1, Pabpc4,
Naprt, Rnf5, Naa35, Tmem42, Churc1, Drc8, Mreg, Gstk1, Htra1, Rdm1, Slc25a47, Ddo, Marchf6, Gnpat, Abhd5, Abcc9, Fam234a, Cdh13, Slc25a26, Pts, Rom1, Syngr2, Grb14, Mavs, LTO1,
Il15, Ift81, Ndufb6, Snai3, Rpusd4, Tmem141, H2bc15, Cycs, Ndufs2, Epas1, Scube2, Tsc22d1, Lmcd1, Stx7, Synj2bp, Pithd1, Fxn, H2bc9, H2bc6, H4c6, Hspd1, Sptb, Dpp3, Rsl24d1, Mcee,
Adk, Gchfr, Tbc1d10c, Acvr2b, Fitm1, Spryd4, Tac1, H2bc12, Lrrc20, Sh3rf2, Flvcr2, Ulk2, H2bc21, Arhgef19, Scn4b, Hcn2, Klhdc1, Pink1, Psma3, Slc25a38, Mpv17, Acads, Trpc4ap, Fkbp4, Rps6ka2,
Polr2j, Gzmm, Gpt, Fahd2a, Atpaf2, Nacc2, Pacsin3, Dtna, Mif4gd, Apip, Ldhd, Dbt, Chpt1, Lynx1, Slc25a15, Slc41a3, Tnni3k, Akap7, Oplah, Pxmp2, Kank3, Acy3, Ano10, Kmt5a, Lage3,
Pgap2, Gna12, Cep112, Cenpa, Pcca, Guk1, Prdx5, Entpd5, Kcnip2, Cryba4, Lsmem1, Usp46, Spryd7, Igsf1, Flt1, Gucd1, Rcsd1, Ttll1, Ak4, Mrpl34, Srl, Pfkl, Mrps25, Idh3a, Tnnt1,
Mov10l1, C1qtnf4, Ghr, Nutf2, Dusp28, Cog6, Oxld1, Ctf1, Ric8b, Pex6, Aqp1, Mrpl9, Plekhf1, Fbxl22, Ubap2l, Entpd4, Foxred1

Study: GSE98790
